# iloprost-488

Organism: Homo sapiens
Source: Harmonizome dataset CMAP Signatures of Differentially Expressed Genes for Small Molecules
Set type: small molecule perturbation
Association: gene-small molecule associations by differential expression of gene following small molecule perturbation
Measurement: gene expression by microarray

Increased expression (98):
MOB3B, TAF6L, MARK2, ASIC4, SIK3, LGALS8, PARVA, TARBP1, LINC00574, EHD1, PTPRA, MVK, ADAMTS7, GRIK5, KLHL25, SLC25A14, ATP9A, NADK, DYRK4, FEZ2, RITA1, POU5F1B, MYH10, RHO, DDX17,
PSMB10, RING1, UBE3A, COX15, LMO4, LMTK2, TSSC4, VPS39, CADM3, SPART, GTPBP4, RBM41, AGRN, BRAP, NFYC, CAV3, RPS2, PIP5K1A, LY6G6D, MAP3K4, GULP1, TIAL1, TCP11L1, FASTKD4, ACTN1,
NIPBL, ZNF580, FKBP2, PWP2, CD2AP, KIF1C, DUSP22, TNFRSF21, GAB2, SLC9A1, TMPRSS5, ACACA, SLC30A1, COQ4, CCNT2, TET3, ENPP1, PLPPR2, RUNX1, EPS8L1, TINAGL1, ENG, PDXK, TYK2, PPFIA3,
SKP2, FIP1L1, GOLM1, FUT8, BATF3, VPS13D, PATZ1, PSG9, GADD45B, ATP2A3, AP3D1, GSK3A, CIITA, GADD45A, SH3BP2, CFAP70, SMPD2, WWTR1, ODAD2, PHIP, INE1, ZER1, ENOX2

Decreased expression (96):
ADM2, AMT, APBB1, APCS, APOBEC3C, ARHGEF6, ARSF, ATF7, AXIN1, C6orf47, CCDC177, CD70, CHRNB2, CKMT2, CLCA1, CNGB3, COPZ2, DAAM1, DAPP1, DCUN1D2, DECR2, DIO3, DNASE1L2, DYRK3, EXOC6B,
FAM76A, FKBP10, FOXC1, FRAS1, GDF3, GLMN, GLRA2, GMEB1, GP9, GPR15, GREB1L, GSTCD, H2AC18, HIVEP3, HPGDS, IFIT2, IL12RB1, JAM3, KCNMB3, KCNQ3, KIR2DL3, KLF15, KLHL28, KLRK1, LGALS3BP,
LPAR3, MAD2L1BP, MADCAM1, MAPK10, MEFV, MIP, MOGAT2, MT4, MTERF4, MUC2, MUL1, NFKBIL1, NPFFR1, NPY4R, OR3A3, OR7E47P, OVGP1, PKD2L1, PRKCZ, PRODH2, PZP, RASL12, RHOH, RLBP1, RNF141,
ROS1, SERPINB8, SLC13A4, SLC2A6, SLC7A9, SLCO2A1, SNAPC2, SQOR, SRPK3, STXBP5L, SYNGR4, SYT2, TBXT, THBS4, TMCC2, TMEM176A, TTTY15, TUBA3C, TULP2, USB1, ZNF747
